Organism: Homo sapiens
Source: Enrichr library FANTOM6 lncRNA KD DEGs
Set type: genes differentially expressed after knockdown, knockout, mutation or overexpression of the named gene
Resource: https://fantom.gsc.riken.jp/6/

Up-regulated or higher (9):
NCEH1, AOX1, MIR4449, DUSP5, SNORA26, CTSO, SCIRT, RPL18P13, ANKUB1

Down-regulated or lower (44):
MAST4, DLEU2, GOLGA3, SOCS2-AS1, FOXN3, RTF1, NAP1L4, FAR2, COQ9, SIPA1L1, TRIM2, EVL, PARD3, SLC38A9, NCOA2, SEC24A, PUM2, CENPT, VPS13B, PCED1B, SNAPC3, BAZ2B, TMEM176B, ZNF532, CAMKMT,
ABCC4, TENT5C, CDC42SE2, CAB39L, POLR2J2, UBXN2B, SOCS2, MYCBP2, TECPR2, S100PBP, SBF2, ARFGEF2, VPS33A, ARMC8, TFDP2, KANTR, SFI1, CCDC66, CEP350

Gene list: DANCR-ASO_G0226950_AD_07-DEGs
